Gene set: DNMT3A
Species: Homo sapiens
Database: Harmonizome dataset LINCS L1000 CMAP CRISPR Knockout Consensus Signatures
Description: DNA (cytosine-5-)-methyltransferase 3 alpha. CpG methylation is an epigenetic modification that is important for embryonic development, imprinting, and X-chromosome inactivation. Studies in mice have demonstrated that DNA methylation is required for mammalian development. This gene encodes a DNA methyltransferase that is thought to function in de novo methylation, rather than maintenance methylation. The protein localizes to the cytoplasm and nucleus and its expression is developmentally regulated. Alternative splicing results in multiple transcript variants encoding different isoforms. [provided by RefSeq, Jul 2008] (NCBI Entrez Gene Database, 1788)
Link: https://ncbi.nlm.nih.gov/gene/1788
Set type: gene perturbation
Association: gene-gene associations by differential expression of gene A following perturbation of gene B
Measurement: gene expression by L1000 assay

Increased expression (249):
TUBB6, KRT7, XIC, DUSP5, CADM1, GSDME, IKBKE, ATF3, TGFBI, GPRC5A, ADM, PIP, HSPB1, SIX2, PXDC1, KRT13, NLRP2, MX1, TGM2, NUPR1, RHOBTB3, PLIN2, SPRED2, TPD52, TMEM45A,
SRD5A1, MX2, CXCL13, TIMM17B, ZYX, PHLDA1, KRT19, IFIT1, TMEM158, MMP19, LBH, LUM, SERPINF1, GABRP, ADAM12, SERPINA3, GALNT7, VEGFA, PLPP2, SOX9, SLC35A2, TRIB2, GAS1, TNFSF10, RRS1,
TSC22D1, DDIT4, LRRC15, LMNA, COL11A1, RRBP1, DNAJB2, SDC4, ST3GAL5, SLC2A1, MAFF, DUOX2, EXT1, HILPDA, CKAP4, ECM1, RNF128, TNIP1, PEG10, ALCAM, HERC6, MT1F, TCN1, SMAD3, PEA15,
IGFBP2, ELF5, ACP5, ROPN1B, PLEK2, RND3, KMO, PLK2, GLIPR1, CTSK, MMP11, SSBP2, RELB, FEZ1, PACSIN2, TFRC, HPGD, JUNB, IGFBP4, CD83, OAS2, CLTA, ISLR, IFI6, ATG101,
RSAD2, GPX2, UTP14A, MOCOS, OLFML2A, FOXF2, SCD5, RTN2, SOX10, STATH, EYA2, PLAT, RGS1, NKX3-1, LAMP3, CRIP1, BHLHE41, SSX1, EPB41L4B, MXRA5, KYNU, PTP4A1, KRT17, SPON2, NIBAN1,
ASNS, IFIT3, YTHDF1, GNAS, MT1H, SLC38A1, LGALS3BP, WWC1, ANXA6, CRABP2, USP18, MT2A, MAGEA3, MACROH2A2, CEL, CXCL8, FXYD3, IFI44L, TRIM16, KRT18, QSOX1, PPP1R3C, COPS7A, KDM3A, CCDC88A,
MT1X, ARPC1B, IER5, LSP1, SPRR3, OAS1, BIRC3, CCL20, SPHK1, AFTPH, TYMP, RRAGD, RAB31, POLDIP2, GPR183, MS4A1, ACTN1, IL1RAP, IL1A, LIF, RRAGA, PDGFC, TBC1D9, TUFT1, HSD17B2,
MEIS1, WDR13, SYT17, PTK7, IRF7, C1orf216, TAGLN2, P4HA1, PDE8B, ATP2B1, SERTAD2, QPRT, NES, P4HA2, CD82, LOC105375355, FCGBP, NR4A3, BTBD3, TNFSF9, COTL1, C11orf24, TRAF5, OLFML3, LGALS1,
ARHGEF2, SNAI2, PPP1R15A, MLPH, NKX2-2, ITGAV, HK2, IFI27, GBA1LP, TM4SF4, ALOX5, LCP1, ROBO1, SOX11, TMED9, KIF5C, LHFPL2, TNFAIP3, SPATS2L, SEPTIN9, FABP7, QPCT, PSG5, CCNA2, CRISPLD2,
OBSL1, HOMER1, GALNT12, TRAF1, HMOX1, PTP4A2, UPK1B, IL24, BCL3, BIK, AIM2, PLXNB2, FOSL1, DSTN, MT1G, PITX1, RRAGC, IL1RN, GNL2, TNS3, ITPA, INA, PKM, BCL2L13

Decreased expression (249):
AKR1C3, GULP1, SORL1, TSPAN7, PLN, RGS5, HLA-DQA1, SERPINA1, CPE, IARS2, NPY, XPO7, SCNN1A, MECOM, CXCL14, MTUS1, FHL1, ADGRF5, PCP4, CSGALNACT1, PPP1R13B, ASRGL1, TLR4, IFRD2, AKR1C1,
DCXR, SC5D, PCK1, ERG, ARHGAP29, ACAT1, PTPRE, ADIRF, MYO5C, GPSM2, BMP6, NRGN, HLA-DRA, STOM, AKR1C2, ALDH3A2, RPS4Y1, HOPX, CASP2, GIMAP6, ARG2, GIMAP4, GNG11, FGL2, GATA2,
NR2F2, HLA-DPA1, ID2, CLIC5, ELANE, CSF2RB, SKAP2, HMGB3, NQO2, PCCB, CTSV, CLEC2B, EPCAM, CHST15, RIDA, ALPK3, LSM5, ADD3, GPER1, LGR4, DLD, CCL4, CAVIN2, CCL2, IMPA2,
ADGRA3, THBS4, ADGRL2, TMEM126B, AKAP8, ZNF423, PRTN3, GZMA, E2F8, SOX17, FERMT1, ACAT2, PLS1, ABCC4, GSTM3, PROCR, SESN1, FRZB, HADHA, TGFBR2, AQP1, IGLL1, SERINC5, PTGER2, TMEM47,
WWTR1, ANXA3, IFITM3, CD200, FLRT3, IDE, PSIP1, LDOC1, GPX3, AKTIP, LDB2, TTC39A, DHCR24, TFDP1, CYBB, DENND2D, RASGRP1, PTGIS, S1PR1, RDH11, DHCR7, FKBP5, DMTF1, EMCN, EEF1E1,
RAD51AP1, SDHD, HACD2, SELENOT, TECR, IFITM2, C7, TFPI2, SLC47A1, DYSF, SYNE3, CD93, PLAAT4, ITM2A, MERTK, COBLL1, COL18A1, ZBTB16, AZU1, CDC25B, CLU, P2RY13, CRYL1, F2RL1, NKG7,
CDH5, APOL2, ACSM3, EFNB2, SHMT1, FZD4, FBXO5, PILRB, PTGER3, PRKD1, CYP46A1, SUCLG2, ICAM2, SNCA, FASN, CYFIP2, MYH11, JAG2, PDZD8, LILRA2, VWF, TCF7L2, CSF3R, MAOA, RAB40B,
PLS3, NR3C1, RUNX1T1, CTSG, SNRK, CDH16, SRGN, BGN, RAG1, AOC1, NHS, CD320, PDZK1, IKZF1, LAMP5, PGD, ITSN1, ALDH6A1, TWSG1, ACKR3, AMACR, DAD1, CFI, NELL1, LCP2,
CYP4F3, TFF3, UNC13B, RCN2, SYNE2, GPD1L, PPL, GLUL, PLEKHM1, LEFTY1, PCCA, FBXL5, CACNA2D2, HIC2, GYG1, GZMK, ASCL1, RASA4, PRDX2, ASPA, CYCS, HS3ST3A1, FBXO3, SFN, SLC19A1,
ZSCAN31, DSG1, TARP, TM7SF2, MAFB, ANK2, PGLYRP1, MCM6, CST7, ALDH1A1, PDE2A, MAN1A1, PDGFD, LEF1, ACADM, MFNG, THSD7A, IGFBP5, FAM111A, MGP, LORICRIN, PALMD, TOR1AIP1, MMP12
